BRD-K16802067
Homo sapiens, Harmonizome dataset LINCS L1000 CMAP Chemical Perturbation Consensus Signatures

Set type: small molecule perturbation
Association: gene-small molecule associations by differential expression of gene following small molecule perturbation
Measurement: gene expression by L1000 assay

Increased expression (240):
ATF5, PKIG, SNRPF, CD320, RNPS1, MSRA, AKR7A2, MGST2, NELL1, DUOX2, DDIT3, SLC12A3, ATP5MJ, SCAND1, CANT1, HSD17B11, CDC45, USP2, C1orf54, DIO2, PI3, A2M, OLFM4, GNG11, TMPRSS11E,
CXCL3, TRAPPC3, COPS7A, MYO16, GM2A, ARPC5L, SUB1, RHOB, CASP1, PTRH2, PARP8, CXCR2, XPNPEP2, LST1, INHA, C1S, AMD1, RPA3, SPINK4, IL1B, CLEC4A, IL7R, NPTX1, ENTPD1, COX4I1,
SF3A3, KLRB1, EMC8, CIAPIN1, SFN, LGMN, SIGLEC1, ZC3H12A, GINS2, IL1RN, C1QB, EPPIN, VPS9D1, EPHB4, NCF4, ALDOB, MCF2, ALDH4A1, TRIM23, UQCR11, TEX41, SPRY2, SURF1, FOXF1, SNX4,
MT1G, CXCL1, TYRP1, CREBL2, ATP6V1D, CAMK1, CXCL8, EAF2, HSD3B2, GATD3, CMC2, WFDC1, RHCG, MRPL40, MMP1, GPR176, HHEX, CA4, ALOX12, NDUFB11, SNU13, GPR85, PKDREJ, IL33, SH3GL2,
SATB1, FHIT, S100A12, ETV1, FBLN5, GUCY2F, H4C1, SLC5A2, FSTL4, ARMC9, R3HCC1L, DYNLRB1, PRKAR2A, BCL2A1, AP3S2, CARD9, VAMP8, SLC22A6, ATP5MF, KHDRBS3, ZWINT, RABGAP1, DEFA5, TIMM9, ADAP2,
RNASE6, NALF1, GDAP2, OLIG2, P2RY13, YTHDF1, GNA12, LILRA2, SCG5, TRHDE, ICOSLG, MUC2, C1QA, MMP2, CASP5, CRNN, SLC16A6, CRTAP, PPM1E, BAG5, DUS4L, TRPA1, MOCS2, SIGLEC7, DAB2,
SP110, TSPAN4, PPARGC1A, PPIC, ATOX1, ZMYM4, TMEM106C, NDUFC1, CENPU, TRAPPC2L, CD302, SUPT3H, KLHDC4, LYZL6, MT1F, RNASEH2B, CD86, RPL26L1, C3AR1, TPD52L2, AIF1, C1R, SLC66A2, NR2F1, MNDA,
HSPB6, ADGRE3, TMEM184C, AKAP3, CHMP1A, CCR1, CHGA, CCT8L2, DEFA4, MYL1, SH3YL1, ECM1, COX17, IFT27, SLC5A12, VDAC3, ZNF512B, VNN2, SYK, PGM5, FAM162A, COQ2, CD163, CMTM6, CCDC15,
NUP107, BARD1, ATP5PD, LITAF, NOP14, KARS1, SLC8A2, COXFA4, COMMD4, CSRP2, BMP2K, SLC25A37, POP5, ZNF148, RAD51B, ACACB, PYROXD1, KIAA0319L, MRPS11, FOXF2, C1orf21, NIPSNAP3B, ECHDC2, BTBD7, CRBN,
MAPK10, SERPINB4, MYEF2, LYRM4, CD209, RPP30, GAB1, TTC28, ICE1, TNFSF13B, VDAC1, URB1, TMEM260, MFAP4, EIF2S1

Decreased expression (217):
LRPAP1, REC8, H2BC5, GLRX, UBE4A, RUVBL1, NCAPD2, AOPEP, GADD45A, HTATSF1, NBR1, PYCR1, CSNK2A2, SKAP1, RPS3A, CBX1, H2BC9, MED12, NPR2, ALDH18A1, TMED10, BTF3, COL11A2, CSNK2A1, CYP2D7,
CLK2, ATP1B1, PLEKHS1, YWHAQ, ERBB3, CDK2, ZNF215, PTPN14, NUCB2, EFNA5, CCT3, KDM4C, TMEM74B, SYBU, LPO, MATN1, JPT2, ROR1, UNC5B, PSMB5, ZNF783, EZH1, EIF4G2, BLCAP, MLEC,
PIAS3, PTPN11, MGAT3, BMP1, FAU, PLCD1, PRB1, PDE4DIP, IL4, ELAC2, EVL, HLA-C, ITGA10, CHST1, EPRS1, ATXN1, ZNF415, PRAMEF12, UFC1, MGAT5, ST6GALNAC4, EPHB6, AMBN, NUP160, CTCF,
ST6GAL1, KCNK5, GALE, PLEKHA6, TRANK1, PDE6G, ECH1, PATJ, DAG1, LRAT, TYK2, HMBOX1, TRO, SF3B1, PRSS12, RARG, IL2, ARID3B, AP3B1, RPLP0, DNAAF11, PTPN1, PRB3, RING1, VCP,
UBE2A, RGS14, LINC01260, NLRP2, PGGHG, IFNG, OR10H1, TAP1, SNX27, CKAP5, MRPL12, KRT76, SZT2, PAPSS1, PDCD4, NOD2, L3MBTL1, TRPV4, MACROH2A2, KLK8, PRCC, RPS5, LTA, RPS14, HOXC4,
AAAS, MCM3, ANKZF1, FOCAD, SH3GL3, HSD17B1, ARFGEF1, IGFBP3, BLTP3B, ZNF395, ERMP1, SLC38A1, TRPV2, RABGGTA, PSMD1, STEAP3, ANAPC5, HLA-F, MEN1, PTDSS1, GORASP2, PROP1, PIEZO2, SLC17A4, NIT1,
SYNE3, PRPF8, LPCAT3, FGB, ACADVL, TANC2, NUCLEOLIN, SLC52A1, TRIP12, PSMB8, TACR3, HNRNPC, NTRK1, SCRN1, MYCN, ANK1, ARF1, RPS4X, MTDH, ACAN, CLASP1, IGSF3, LGALS14, CYTH2, HBS1L,
RGS13, KIF2C, H1-2, KCNH2, RNF31, TUT4, PLA2G12A, GJA8, WHRN, ARSD, PRB4, CPT1A, BIRC7, NPLOC4, COL2A1, KPNA3, TNK2, PPIEL, SMG9, GHRH, ZNF334, PCNX2, AGMAT, SLC43A1, EIF6,
DHX8, ANK3, TCEA1, DHX9, AQP5, SLC35C1, EGLN3, ZMYND8, CHD4, TRPC2, PPT2, SART3, TAS2R7, NFE2L1, SORBS2, HNRNPR, FNBP4
